# LJP007 A549 24H-PD-0325901-1.11

Organism: Homo sapiens
Source: Enrichr library LINCS L1000 Chem Pert
Set type: genes differentially expressed after treatment with a drug or compound
Resource: https://clue.io/

Up-regulated or higher (39):
- AKR1C1 (aldo-keto reductase family 1 member C1)
- AKR1C2 (aldo-keto reductase family 1 member C2)
- ALDH3B1 (aldehyde dehydrogenase 3 family member B1)
- ANKRD10 (ankyrin repeat domain 10)
- CDKN1C (cyclin dependent kinase inhibitor 1C)
- CLU (clusterin)
- COL1A1 (collagen type I alpha 1 chain)
- COL4A1 (collagen type IV alpha 1 chain)
- CYFIP2 (cytoplasmic FMR1 interacting protein 2)
- DYNLT3 (dynein light chain Tctex-type 3)
- FOXO4 (forkhead box O4)
- GADD45B (growth arrest and DNA damage inducible beta)
- HLA-B (major histocompatibility complex, class I, B)
- HLA-C (major histocompatibility complex, class I, C)
- HLA-DQA1 (major histocompatibility complex, class II, DQ alpha 1)
- HMOX1 (heme oxygenase 1)
- IFI6 (interferon alpha inducible protein 6)
- IRF9 (interferon regulatory factor 9)
- KRT16 (keratin 16)
- LAMA3 (laminin subunit alpha 3)
- MTSS1 (MTSS I-BAR domain containing 1)
- NEFL (neurofilament light chain)
- NFIL3 (nuclear factor, interleukin 3 regulated)
- NR3C1 (nuclear receptor subfamily 3 group C member 1)
- NREP (neuronal regeneration related protein)
- PDGFA (platelet derived growth factor subunit A)
- PHYH (phytanoyl-CoA 2-hydroxylase)
- PIK3C2B (phosphatidylinositol-4-phosphate 3-kinase catalytic subunit type 2 beta)
- RELB (RELB proto-oncogene, NF-kB subunit)
- RETREG1 (reticulophagy regulator 1)
- SERPINE1 (serpin family E member 1)
- SPINT2 (serine peptidase inhibitor, Kunitz type 2)
- SULT1A1 (sulfotransferase family 1A member 1)
- SULT1C2 (sulfotransferase family 1C member 2)
- SYNGR3 (synaptogyrin 3)
- TNS3 (tensin 3)
- TRAM2 (translocation associated membrane protein 2)
- TSKU (tsukushi, small leucine rich proteoglycan)
- TXNIP (thioredoxin interacting protein)

Down-regulated or lower (29):
- ANXA1 (annexin A1)
- ARL4C (ARF like GTPase 4C)
- ASNS (asparagine synthetase (glutamine-hydrolyzing))
- CDC6 (cell division cycle 6)
- CHEK1 (checkpoint kinase 1)
- CXCL1 (C-X-C motif chemokine ligand 1)
- DTL (denticleless E3 ubiquitin protein ligase adapter)
- DUSP4 (dual specificity phosphatase 4)
- DUSP6 (dual specificity phosphatase 6)
- EXO1 (exonuclease 1)
- GALNT3 (polypeptide N-acetylgalactosaminyltransferase 3)
- GINS2 (GINS complex subunit 2)
- ID1 (inhibitor of DNA binding 1)
- IGF2BP3 (insulin like growth factor 2 mRNA binding protein 3)
- LDB2 (LIM domain binding 2)
- NELL2 (neural EGFL like 2)
- PDE2A (phosphodiesterase 2A)
- PHGDH (phosphoglycerate dehydrogenase)
- PRIM1 (DNA primase subunit 1)
- RAP1GAP (RAP1 GTPase activating protein)
- RGS2 (regulator of G protein signaling 2)
- SFRP1 (secreted frizzled related protein 1)
- SPC25 (SPC25 component of NDC80 kinetochore complex)
- SQOR (sulfide quinone oxidoreductase)
- SRGN (serglycin)
- STX1A (syntaxin 1A)
- TFPI2 (tissue factor pathway inhibitor 2)
- TRIB3 (tribbles pseudokinase 3)
- ZC3H13 (zinc finger CCCH-type containing 13)
